Organism: Homo sapiens
Source: Harmonizome dataset Tahoe Therapeutics Tahoe 100M Perturbation Atlas
Set type: drug perturbation
Association: gene-drug perturbation associations by differential expression of gene following drug perturbation
Measurement: gene expression by RNA-seq

Increased expression (100):
- GAPDH (glyceraldehyde-3-phosphate dehydrogenase)
- EEF2 (eukaryotic translation elongation factor 2)
- HSP90AA1 (heat shock protein 90 alpha family class A member 1)
- RPS6 (ribosomal protein S6)
- HSP90AB1 (heat shock protein 90 alpha family class B member 1)
- KYNU (kynureninase)
- VIM (vimentin)
- PCBP2 (poly(rC) binding protein 2)
- POTEF (POTE ankyrin domain family member F)
- MCL1 (MCL1 apoptosis regulator, BCL2 family member)
- PM20D1 (peptidase M20 domain containing 1)
- RPS12 (ribosomal protein S12)
- LDHA (lactate dehydrogenase A)
- DST (dystonin)
- ATP2B1 (ATPase plasma membrane Ca2+ transporting 1)
- ASPH (aspartate beta-hydroxylase)
- GBE1 (1,4-alpha-glucan branching enzyme 1)
- MYOF (myoferlin)
- TMSB10 (thymosin beta 10)
- SMOC1 (SPARC related modular calcium binding 1)
- HSPD1 (heat shock protein family D (Hsp60) member 1)
- FTL (ferritin light chain)
- PKM (pyruvate kinase M1/2)
- COL8A1 (collagen type VIII alpha 1 chain)
- RPL23 (ribosomal protein L23)
- FTH1 (ferritin heavy chain 1)
- RPS8 (ribosomal protein S8)
- ATP1B3 (ATPase Na+/K+ transporting subunit beta 3)
- PABPC1 (poly(A) binding protein cytoplasmic 1)
- RPL37A (ribosomal protein L37a)
- NUCKS1 (nuclear casein kinase and cyclin dependent kinase substrate 1)
- HERC4 (HECT and RLD domain containing E3 ubiquitin protein ligase 4)
- RPL31 (ribosomal protein L31)
- PTMA (prothymosin alpha)
- PGK1 (phosphoglycerate kinase 1)
- RPS23 (ribosomal protein S23)
- PSD3 (pleckstrin and Sec7 domain containing 3)
- ZSWIM6 (zinc finger SWIM-type containing 6)
- EEF1A1 (eukaryotic translation elongation factor 1 alpha 1)
- CTIF (cap binding complex dependent translation initiation factor)
- PRRC2C (proline rich coiled-coil 2C)
- SRGAP1 (SLIT-ROBO Rho GTPase activating protein 1)
- EIF1 (eukaryotic translation initiation factor 1)
- HSP90B1 (heat shock protein 90 beta family member 1)
- RPS19 (ribosomal protein S19)
- NPM1 (nucleophosmin 1)
- DYNC1H1 (dynein cytoplasmic 1 heavy chain 1)
- RPS17 (ribosomal protein S17)
- TNFAIP3 (TNF alpha induced protein 3)
- RPL12 (ribosomal protein L12)
- ENO1 (enolase 1)
- B2M (beta-2-microglobulin)
- IGFBP3 (insulin like growth factor binding protein 3)
- EEF1G (eukaryotic translation elongation factor 1 gamma)
- TRIO (trio Rho guanine nucleotide exchange factor)
- PDLIM5 (PDZ and LIM domain 5)
- EIF4A1 (eukaryotic translation initiation factor 4A1)
- ABL2 (ABL proto-oncogene 2, non-receptor tyrosine kinase)
- RPL19 (ribosomal protein L19)
- RPS3 (ribosomal protein S3)
- RPL26 (ribosomal protein L26)
- GPRC5A (G protein-coupled receptor class C group 5 member A)
- CENPF (centromere protein F)
- ANXA2 (annexin A2)
- CRIM1 (cysteine rich transmembrane BMP regulator 1)
- ARIH1 (ariadne RBR E3 ubiquitin protein ligase 1)
- RPL7A (ribosomal protein L7a)
- AKAP13 (A-kinase anchoring protein 13)
- P4HB (prolyl 4-hydroxylase subunit beta)
- CXCL8 (C-X-C motif chemokine ligand 8)
- EPB41L3 (erythrocyte membrane protein band 4.1 like 3)
- ACTG1 (actin gamma 1)
- VCL (vinculin)
- BASP1 (brain abundant membrane attached signal protein 1)
- RPS4X (ribosomal protein S4 X-linked)
- MT2A (metallothionein 2A)
- RPL9 (ribosomal protein L9)
- EZR (ezrin)
- PTEN (phosphatase and tensin homolog)
- HNRNPA1 (heterogeneous nuclear ribonucleoprotein A1)
- PLEKHA5 (pleckstrin homology domain containing A5)
- EXT1 (exostosin glycosyltransferase 1)
- TPM3 (tropomyosin 3)
- MSN (moesin)
- PRKN (parkin RBR E3 ubiquitin protein ligase)
- RPL11 (ribosomal protein L11)
- DOCK4 (dedicator of cytokinesis 4)
- RPLP2 (ribosomal protein lateral stalk subunit P2)
- RACK1 (receptor for activated C kinase 1)
- HSPA8 (heat shock protein family A (Hsp70) member 8)
- RPS13 (ribosomal protein S13)
- RPS25 (ribosomal protein S25)
- DNAJC5 (DnaJ heat shock protein family (Hsp40) member C5)
- TGFBR1 (transforming growth factor beta receptor 1)
- CHD1 (chromodomain helicase DNA binding protein 1)
- P3H2 (prolyl 3-hydroxylase 2)
- RPL3 (ribosomal protein L3)
- CALM1 (calmodulin 1)
- GRAMD1B (GRAM domain containing 1B)
- CALR (calreticulin)

Decreased expression (100):
- FN1 (fibronectin 1)
- CYP1B1 (cytochrome P450 family 1 subfamily B member 1)
- NAMPT (nicotinamide phosphoribosyltransferase)
- ADAMTS6 (ADAM metallopeptidase with thrombospondin type 1 motif 6)
- PLCB1 (phospholipase C beta 1)
- PCBP3 (poly(rC) binding protein 3)
- SEMA3A (semaphorin 3A)
- CD55 (CD55 molecule (Cromer blood group))
- AGAP1 (ArfGAP with GTPase domain, ankyrin repeat and PH domain 1)
- NCKAP5 (NCK associated protein 5)
- ITGA2 (integrin subunit alpha 2)
- TENM3 (teneurin transmembrane protein 3)
- PTPN12 (protein tyrosine phosphatase non-receptor type 12)
- DPP10 (dipeptidyl peptidase like 10)
- SEMA3D (semaphorin 3D)
- COL4A5 (collagen type IV alpha 5 chain)
- SMYD3 (SET and MYND domain containing 3)
- SLC7A2 (solute carrier family 7 member 2)
- SOX4 (SRY-box transcription factor 4)
- SLC16A6 (solute carrier family 16 member 6)
- OSMR (oncostatin M receptor)
- AOPEP (aminopeptidase O (putative))
- DDX60 (DExD/H-box helicase 60)
- CCDC68 (coiled-coil domain containing 68)
- ZMYND8 (zinc finger MYND-type containing 8)
- KDM3A (lysine demethylase 3A)
- CRLF2 (cytokine receptor like factor 2)
- PCDH9 (protocadherin 9)
- IGF1R (insulin like growth factor 1 receptor)
- PTGR1 (prostaglandin reductase 1)
- CDH13 (cadherin 13)
- AGFG1 (ArfGAP with FG repeats 1)
- NPAS2 (neuronal PAS domain protein 2)
- TTC28 (tetratricopeptide repeat domain 28)
- NALF1 (NALCN channel auxiliary factor 1)
- RANBP17 (RAN binding protein 17)
- FOXC1 (forkhead box C1)
- PYGL (glycogen phosphorylase L)
- ADGRB3 (adhesion G protein-coupled receptor B3)
- TGFBI (transforming growth factor beta induced)
- STC1 (stanniocalcin 1)
- SOX6 (SRY-box transcription factor 6)
- BZW1 (basic leucine zipper and W2 domains 1)
- PARP4 (poly(ADP-ribose) polymerase family member 4)
- DHRSX (dehydrogenase/reductase X-linked)
- NPEPPS (aminopeptidase puromycin sensitive)
- CTSL (cathepsin L)
- ESM1 (endothelial cell specific molecule 1)
- NCOA7 (nuclear receptor coactivator 7)
- STEAP1B (STEAP family member 1B)
- ITGBL1 (integrin subunit beta like 1)
- KDM5B (lysine demethylase 5B)
- TMX4 (thioredoxin related transmembrane protein 4)
- SLC25A36 (solute carrier family 25 member 36)
- CTNND2 (catenin delta 2)
- ACSL4 (acyl-CoA synthetase long chain family member 4)
- RAI14 (retinoic acid induced 14)
- PDE3A (phosphodiesterase 3A)
- CLMP (CXADR like cell adhesion molecule)
- TBC1D19 (TBC1 domain family member 19)
- TGIF1 (TGFB induced factor homeobox 1)
- TNFRSF19 (TNF receptor superfamily member 19)
- THSD4 (thrombospondin type 1 domain containing 4)
- ADGRD1 (adhesion G protein-coupled receptor D1)
- BRWD3 (bromodomain and WD repeat domain containing 3)
- AKR1C1 (aldo-keto reductase family 1 member C1)
- ENOSF1 (enolase superfamily member 1)
- CEP170 (centrosomal protein 170)
- IER3 (immediate early response 3)
- ZNF33A (zinc finger protein 33A)
- RIGI (RNA sensor RIG-I)
- SCN3A (sodium voltage-gated channel alpha subunit 3)
- WSB1 (WD repeat and SOCS box containing 1)
- UNC5D (unc-5 netrin receptor D)
- SLC25A37 (solute carrier family 25 member 37)
- BMERB1 (bMERB domain containing 1)
- CACNA2D3 (calcium voltage-gated channel auxiliary subunit alpha2delta 3)
- BABAM2 (BRISC and BRCA1 A complex member 2)
- CUL1 (cullin 1)
- GABRE (gamma-aminobutyric acid type A receptor subunit epsilon)
- PPP1R3C (protein phosphatase 1 regulatory subunit 3C)
- IFIH1 (interferon induced with helicase C domain 1)
- SERPINB2 (serpin family B member 2)
- ABCA1 (ATP binding cassette subfamily A member 1)
- AHNAK (AHNAK nucleoprotein)
- CHL1 (cell adhesion molecule L1 like)
- HSPA5 (heat shock protein family A (Hsp70) member 5)
- USP40 (ubiquitin specific peptidase 40)
- ARFGEF2 (ARF guanine nucleotide exchange factor 2)
- LIN7A (lin-7 cell polarity scaffold A)
- DNAH11 (dynein axonemal heavy chain 11)
- PNRC1 (proline rich nuclear receptor coactivator 1)
- UNC13A (unc-13 homolog A)
- ABCG1 (ATP binding cassette subfamily G member 1)
- INHBA (inhibin subunit beta A)
- P4HA2 (prolyl 4-hydroxylase subunit alpha 2)
- TFPI2 (tissue factor pathway inhibitor 2)
- MTAP (methylthioadenosine phosphorylase)
- DISP1 (dispatched RND transporter family member 1)
- BRCC3 (BRCA1/BRCA2-containing complex subunit 3)

Gene list: ERK5-IN-2_NCI-H460
ERK5-IN-2 perturbation in NCI-H460 cell line (Tahoe Therapeutics)
